# Non-Targeting Sirna Cdk11 Shhes8 GSE123410 1

Organism: Homo sapiens
Source: Enrichr library RNAseq Automatic GEO Signatures Human
Set type: genes differentially expressed between conditions of a GEO RNA-seq study

Up-regulated or higher (250):
MARK4, LMNTD2, LRAT, TDRKH, NFATC4, ZNF395, CLDN3, ADAMTS8, UNC5A, SESN3, OPLAH, SCRN2, NPNT, MROH1, CSRP2, CHRNA4, SLC16A3, PCYOX1L, GALNT9, GALT, ESPN, DDB2, ECEL1, BCL6, CHTF18,
PDK2, PPFIA4, LTBP4, PPM1J, ALS2CL, KNDC1, MMP11, CNTN1, CPT1C, GDF11, TOX3, CORO7, SNTA1, SPAG4, EPS8L2, ESYT2, MYH14, HTR1D, TM7SF2, RGL2, RADIL, P4HA1, HPN, EVI5L, SMARCA2,
COL6A1, UPK1A, GUCA1A, IDH2, HID1, CPXM1, RALGPS1, CACNA1I, PPOX, DENND1A, MAN2C1, ACTN3, SEPTIN6, CYB5D2, MAP3K15, PC, PLEKHB1, ATG16L2, WDR27, LDHA, HIP1R, HAPLN3, PLEKHG4B, LDHD, PCBP3,
LARGE2, ACADVL, COL6A2, TP73, PDK1, MEGF6, RP11-262H14.5, DCAKD, EBF4, ATP8B3, KCNH6, KCNK12, MFGE8, PMAIP1, PCSK9, DNAH11, KANK3, R3HDM2, CASKIN1, ASS1, ATP6V0A4, MRC2, CRAT, PNPLA6, RET,
GNAO1, TMEM8B, FAM184A, ADCY5, SARDH, PRRT2, DDIT4, DGKQ, P3H2, SPRY3, KDM4C, MSI2, ADAMTS13, ACOXL, LY75-CD302, SYN3, ADA, TLCD3B, MTMR9LP, PLCD1, KCNAB2, NAGLU, NRSN1, STX1B, GNAL,
CASP9, PIGV, TEP1, FER1L4, SULF1, RUSF1, RASA4, ACACB, ZNF517, SOX21, MLXIPL, BNIP3, CDK5RAP3, RGL3, PYGL, SUCLG2, GALNT18, DVL2, DNM1, ADRA2A, GAA, PRKCG, KDM4B, SEMA6C, HIF3A,
HGSNAT, ACSS2, KYAT1, DPYSL4, CCDC169-SOHLH2, HAUS4, CPAMD8, DISP3, PRSS12, TJP3, RASSF4, POU3F4, GPR153, STC1, ATF6B, PLP1, SIX5, ATP1B2, SPTB, FBLN1, NECAB3, ATP2A3, ALDOC, C21orf58, OTX2,
EFS, SDK1, SGSM3, HEXD, ABCA7, PAQR6, LFNG, GPC2, SCNN1A, MYB, NIPSNAP1, DYNC2I1, C1RL, FAM220CP, CLIP2, TTC31, PBXIP1, CTDSP1, COL27A1, REEP6, APELA, PRKCB, MAP2K5, GOLGA2P5, METTL27,
CPT2, SGSM2, PGGHG, NCKIPSD, CFAP96, PIGQ, RASA4B, GRID2IP, CTNND2, KCNH2, SSC4D, NPTX1, ZNF185, B3GNT9, TRIOBP, CTSV, TSGA10IP, SNCAIP, LAMB2, MPND, CRTC1, ARHGEF25, EVL, RP11-514P8.6, FBXL7,
CUL7, FGF11, RAB37, MYO15B, ANG, PNRC1, TSPAN18, THBS2, OBSL1, HTR2C, MPI, MCCC1, RNF125, IGFBP5, D2HGDH, MAPK8IP3, GAS6, PPP1R13L, ARHGAP33, DNASE1L1, ST6GALNAC6, ACAD10, TCIRG1, CLTCL1, H6PD

Down-regulated or lower (250):
COPS7B, VGF, ATAD3B, AC007326.1, WDR75, FAM241A, PEA15, LRRC8A, PRNP, COTL1, EIF6, DDX39A, RUSC2, PLAU, PHF5A, BLOC1S6, PTGFRN, VIM, ZMAT3, PDGFB, RABGGTB, ITGB1, PPIF, TRPC6, GTPBP4,
SOX14, DPP9, ZNF502, NOP16, DNAJB11, OCLN, MDM2, GDF15, ZNF746, MAFG, RFK, SNRNP48, ABL2, TAF13, PABPC4, WNT7A, ANXA1, PLAT, RPA4, ZMPSTE24, DNAJA1, HNRNPDL, BRIX1, FOSL1, ZNF84,
ETF1, NEDD4, PIP4K2C, RSL1D1, CCN1, CEP135, CAPN2, TOP1, RHOB, PTPRE, CCND1, DCTN5, OGFRL1, CYSLTR1, FBXO38, SERPINE1, CICP3, STT3A, CLK1, ZBTB43, CDC42EP3, UQCC4, KIAA1328, MAGEA4, DDX24,
UFD1, FBXW7, ZNF33B, SPP1, CACNG4, UBALD2, RBBP5, ACTR3, GADD45A, ISL2, SESN2, RP11-500M8.7, CSRP1, SLC30A1, PCGF1, TAGLN2, CBX6, EIF2S1, ATP6V0B, RELT, SBDS, NOL10, FOSL2, RFPL4B, BCAR1,
S100A6, MRGPRF, BYSL, RSRC2, UPP1, ARSJ, TNFRSF12A, MRTO4, ZNF675, ACTN1, DDX47, CSRNP1, TIGAR, RNF19B, TRBC2, TSSC4, ERRFI1, SFN, RIOK2, FURIN, CLMP, BTBD10, PXN, CCNL1, UBE2J2,
TFIP11, ZBED5, MIPOL1, NEFH, OVGP1, RND3, TIMP3, DNAJC25, POLR1F, GTF2H1, BTG2, RRN3, TBK1, ODC1, PRPF4, CXCL5, IL11, SAP30BP, DDX23, PRPF3, UGCG, KLF7, ITPRID2, GRIA1, KPNA1,
JUN, ZNF585A, TWIST1, SLC16A14, ZNF263, RRP15, FAM90A27P, RP1-4G17.5, CD44, C7orf57, SYTL2, CSF1, UTP14A, ZNF22, WHAMM, RRP36, PPP1R15A, MAFF, CYB561, TAF1D, TNFRSF1A, CAV1, PAK1IP1, ZYX, RP11-795F19.5,
AMOTL2, RIOK1, NUAK2, ARHGDIA, UTP25, LMNA, SMNDC1, FAM3C, TNFRSF10A, DUSP5, GRWD1, WDR1, MT1E, ARC, CHPF2, NKX2-5, ZNF410, CCN2, TWF1, RARA, MACO1, ATP6V0D1, IFFO2, AXL, ATP6V1B2,
TFB2M, CAV2, RP11-432M8.17, LPP, RRP12, NOL8, SHCBP1, SLC20A1, ZC3H15, PTBP2, SOCS2, SDC4, SBDSP1, NAA15, SRSF2, CYP26B1, DDX10, EPHA2, AMH, GREM1, MYOF, RP11-611O2.3, ATF3, ANXA3, BHLHE40,
TEX10, PPP1R18, MIS12, PNO1, TNFRSF10D, PLK3, ABCF2, NUP35, STK17A, PLK2, DNTTIP2, PKDCC, DOHH, EZR, NALF2, ZNF561, PRDM1, CDKN1A, CREB5, CWC22, YRDC, PCDHB2, RBM22, LSG1, ZNF419

Study: GSE123410
